Organism: Mus musculus
Source: Enrichr library Gene Perturbations from GEO
Set type: genes differentially expressed after knockdown, knockout, mutation or overexpression of the named gene
Resource: http://www.ncbi.nlm.nih.gov/geo/

Up-regulated or higher (298):
1110006E14RIK 1110018N20Rik 1700063D05Rik 2310039F13Rik 2610019N06Rik 2810405F15Rik 2900035I09Rik 2900092D14Rik 4632415L05Rik 4833441D16Rik 4930480K23Rik 4932439E07Rik 5430411C19Rik 5830407P18Rik 5830408B19Rik 6430537K16Rik 6430598H11Rik 9330121K16Rik 9530059O14Rik 9630010G10Rik A130012E19Rik A230058F20Rik A230103L15Rik A430108E01RIK A830010M09Rik
A830091E24 A930004J17Rik A930005H10Rik A930013F10Rik A930018M24Rik A930041H05Rik Abcc8 Abhd1 Acvr2a Adamtsl4 Adarb2 Adat2 Adgrf5 Adora1 Adrb1 Ago2 AI314604 AI835735 Akr1c14 Angptl3 Anxa5 Ark2n Ascl1 Asic1 B130034C11Rik
B330016D10Rik B830012L14Rik B9d1 BC022960 BC023969 BC030499 BC062258 BC068157 Btg2 C230085N15Rik C3 C80068 Calhm2 Cartpt Catspere2 Catsperz Ccnb1ip1 Cd34 Cdc42ep1 Cdhr1 Cenps Chi3l1 Cited2 Clasp2 Clcn6
Cldn5 Cnnm1 Col11a1 Comt Coro6 Cox18 Cox7b2 Cpne9 Crip1 Crybb1 Cuedc1 Cxcl13 Cyp2j6 D11Ertd80e D230019N24Rik D530037H12Rik D9Ertd338e Dbx2 Ddi2 Ddx4 Deaf1 Depdc7 Cit Dusp1 E330018D03RIK
E330037M01Rik Eif2s3y Elovl5 Endou Enpep Esyt2 Exd1 Fabp5 Fbxl21 Fbxo32 Fbxo6 Fhit Filip1 Fn3krp Fos Frg1 Fv1 Gadd45gip1 Gfap Ghdc Gltp Gm10010 GM10114 Gm10501 Gm11627
Gm13629 Gm14022 Gm19835 GM19879 Gm2897 Gm3373 Gm4983 Gm9899 Gnb1 Gnb4 Golga7b Golm2 Gpc2 Grin1 Hapln4 Hapstr2 Hddc3 Hecw2 Hhex Hjv Hr Hs3st1 Hyi Hypk Id1
Ier2 Ifit1 Igkv6-23 Igkv8-30 Ints6l Itgb1bp1 Jag1 Jchain Junb Kcnab3 Kcnb1 Kcnj10 Kcnk12 Kif5c Klf2 Klf4 Klk6 Krt12 Tbx1 LOC100503146 LOC100505087 LOC102635290 Lrfn3 Lrp1 Lyplal1
Malat1 Mamdc2 Marveld2 Meg3 Mical1 Mir124a-1hg Mir1931 Mirg Misp3 Mmrn2 Mns1 Mog Mtus1 Myh1 Nfic Nkx2-2 Nlrx1 Arc Npas1 Npas4 Nr4a1 Nr4a2 Ntn5 Ntsr2 Nudt18
Oasl2 Olfml1 Ovgp1 Padi2 Pam Pamr1 Paqr3 Pcdhb21 Pcdhb22 Pde4d Pex12 Pfn1 Pik3r4 Pla2g4e Plekho1 Pnpla3 Podxl2 Prdm2 Pkd1 Cap1 Psg16 Pstpip2 Ptprv Rbm45 Rccd1
Rdh13 Rgl2 Rnd3 Rnf207 Rnf208 Rnu7 Rorb Rpe65 Rph3a Rps19-ps3 Rspo1 S100a8 Cabp1 S1pr5 Samd12 Samd8 Scn1a Scn1b Selenoo Sgsm2 Shoc2 SIGLEC5 Slc25a23 Slc25a31 Slc25a41
Slc35c1 Slc38a7 Slc43a2 Slc7a14 Snca Snhg11 Snhg3 Sox10 Spag1 Speer8-ps1 Spx Srrm4os Sstr1 Stac2 Stard10 Stbd1 Supt16 Svs6 Tbc1d30 Me1 Tedc2 Tekt1 Terb1 Thumpd1 Tifa
Timm9 Timmdc1 Tinagl1 Tle2 Tmem87a Tnfrsf25 Tpbg Ttc39a Ube2t Ubiad1 Uggt2 Vamp2 Vwa5b2 Xaf1 Xrn1 Zer1 Zfp267 Zfp513 Zfp600 Zfp653 Zfp809 Zfp932 Zfp960

Down-regulated or lower (302):
0710007G10Rik, 1700025K04Rik, 1700067P10Rik, 2310058N22Rik, 2310076G05Rik, 2810002D19Rik, 2810047C21Rik1, 2900001G08Rik, 2900041M22Rik, 4633401B06Rik, 4732496C06Rik, 4921525D07Rik, 4930554C24Rik, 4930579P08Rik, 5033404E19Rik, Grp, 5730507C01Rik, 5830458C19Rik, 6430500C12Rik, 9130604C24Rik, 9330109K16Rik, Abca4, Adam21, Afg2b, Aga,
Alg6, Alox12b, Alox8, Amacr, Ang, Aph1c, Aplp2, Aqp1, Arhgef19, Arrdc2, Atraid, AU015263, AW049021, B3galt1, B3galt6, Baalc, BB182297, Bbs12, Bpnt1, Calml4, Capsl, Ccdc126, Ccl6, Ccne2, Cd33,
Cd59a, Cdh7, Cdkn1a, Cenpc1, Cetn4, Cfap126, Cfap161, Cfap20dc, Cfap300, Cfap91, Chia1, Chl1, Cldn1, Cldn2, Clic6, Cntn4, Col8a2, Cox6b2, Cox8b, Crlf2, Crocc, Crym, Ctla2b, Cyp2s1, D13Ertd212e,
D4Ertd617e, D630024D03Rik, Dct, Dctd, Ddit4, Defb1, Defb11, Depp1, Dhrs7c, Dmkn, Dmrt2, Dnah7b, Doc2b, Dsel, Dynlrb2, E2f6, Ecrg4, Efcab7, Efhd2, Lbp, Emb, Emp2, Enc1, Eno1, Enpp2,
Etnk2, Exosc9, F3, F5, Fam107a, Fam177a, Fam216b, Fam241a, Fam81a, Fhad1, Fnbp1l, Folr1, Fxyd6, G730007D18Rik, Gabra2, Gatm, Glipr1, Glra2, Gm10421, Gm11681, Gm13483, Gm19439, Gm19531, Gm19935, Gm5083,
Gm5148, Gm6682, Golt1a, Gp1ba, Gpr160, Gpx8, Grhl1, Gsta4, Gstm6, H2bc13, Haus2, Hba-a2, Herc6, Hes1, Hfe, Hoatz, Homer1, Hpgd, Hrh1, Hspa1a, Hspa1b, Hspa5, Htr2c, Ighm, Iglc3,
Inmt, Insyn2b, Irx3, Islr2, Itpripl2, Jade3, Kcna5, Kcne2, Kcnf1, Kcnj13, Kcnk2, Kctd4, Kl, Klra18, Kprp, Krt18, Lce1i, Ldaf1, LOC100504952, LOC100505062, LOC102639375, Lpxn, Lrrc34, Ltc4s, Lypd1,
Lypd6b, Magel2, Maob, Matn2, Max, Mccc1, Mcm6, Mcub, Mdfic, Med8, Mfn1, Mpeg1, Mpst, Mrap2, Mt2, Mtmr12, Mtmr7, Myh7, Mylk3, Myo7a, Myoc, Ncapg2, Ndel1, Nfkbia, Npr3,
Npy2r, Nudt19, Nupr1, Otop3, Otx2, Paupar, Pax6os1, Pcdh8, Pex5l, Pglyrp1, Pierce1, Pla2g5, Plekhf1, Polr3e, Prdx2, Prlr, Prr32, Prss16, Ptprg, Pwwp3b, Qrfpr, Rab3b, Rab5c, Rasd1, Rasl10a,
Rdh5, Rec8, Rps9, Rsph1, Rsph4a, Samt2b, Serpinb1b, Serpinb8, Sgk1, Shisa4, Shisa6, Gda, Slc25a34, Slc29a4, Slc2a12, Slc2a5, Slc37a2, Slc39a4, Slc4a5, Slx1b, Smco4, Smim48, Smoc2, Smpdl3b, Snapc1,
Snhg14, Snrpn, Sod3, Sostdc1, Spint2, Srp54a, Stard3nl, Steap1, Stk32c, Stk33, Sub1, Sugct, Sulf1, Syt17, Tatdn2, Tceanc2, Tmem121, Tmem212, Tmem72, Tmem88, Tmprss11a, Tnfaip6, Tnnc1, Tnni1, Trhr,
Trim16, Tsc22d1, Ttr, Tubb2a-ps2, Tusc3, Txnip, Ube2m, Vat1l, Vegfd, Vmn2r29, Vwce, Wdfy1, Wfdc18, Wfdc2, Wfikkn2, Xkr5, Ywhaz, Zfp1006, Zfp146, Zfp185, Zfp189, Zfp386, Zfp503, Zfp772, Zfp991,
Zic1, Zyg11b

Gene set: Aplp2 KO mouse GSE25926 sample 563
Study: GSE25926
